# CPC013 HT29 6H-hy-10161-10.0

Organism: Homo sapiens
Source: Enrichr library LINCS L1000 Chem Pert
Set type: genes differentially expressed after treatment with a drug or compound
Resource: https://clue.io/

Up-regulated or higher (28):
ABL1, ACTB, ADCY9, AJAP1, ANKRD27, ARMC8, ATP6V0E1, CAPN10, CAPN9, CASKIN2, CCNA2, CFAP45, CLEC4A, DIAPH1, EBP, GLO1, GPATCH3, HK1, HROB, IDUA, LAMB4, MFSD1, NOTCH1, OPRM1, RPN1,
RREB1, SLC26A1, TMT1A

Down-regulated or lower (29):
AGFG2, AIP, ALX3, ATP2B3, ATP2C1, AURKA, BCLAF1, CA4, CARMIL1, CHMP6, COBLL1, DDIT4, DNAL4, EED, EIF4E2, FAM153A, FKBP4, FTCD, HDAC6, IQGAP1, LINC00652, MRPL19, NOS3, NPM1, SH3BP5,
SMNDC1, TCERG1, TNIP1, URI1
